Set: GSE216540 8 V 6 FULVESTRANT HUMAN
Species: Homo sapiens
Database: Enrichr library RummaGEO DrugPerturbations 2025
Study: GSE216540
Set type: genes differentially expressed after treatment with a drug or compound
Resource: https://rummageo.com/

Up-regulated or higher (6):
- BEST2 (bestrophin 2)
- HRH3 (histamine receptor H3)
- ITGB4 (integrin subunit beta 4)
- PKHD1L1 (PKHD1 like 1)
- PROSER1 (proline and serine rich 1)
- TM4SF19 (transmembrane 4 L six family member 19)

Down-regulated or lower (45):
ADCY1, AKAP8L, AMZ1, ARHGEF2, ASB13, ATP6V1B1, B4GALT1, C5AR2, C6orf141, CISH, COLGALT1, CUL7, CYP2A7, CYP2B6, EGLN2, EGR3, FGD3, GATA4, GREB1, GRIK3, IGFBP4, INSM1, INSYN1, MREG, NOD2,
NOP53, NTN1, OLFML3, PPM1K, PPP4R4, RET, RSPO1, SCUBE2, SERPINA1, SERPINA3, SERPINA5, SERPINA6, SPINK13, SPINK4, ST8SIA6, STARD13, TFF1, TGIF2, TMEM229B, TSKU
